Set: CPC005 PC3 24H-lasalocid sodium-10.0
Species: Homo sapiens
Database: Enrichr library LINCS L1000 Chem Pert
Set type: genes differentially expressed after treatment with a drug or compound
Resource: https://clue.io/

Up-regulated or higher (109):
ABL1 ACTG1 ADCY2 ADH1B ADH5 ADK AGBL2 AKR1C2 ARHGAP28 ASRGL1 ATP2C1 BATF BCR BUB1 C2CD5 C5 CA12 CACNA1D CACYBP CALM1 CANX CAPN7 CBFA2T2 CBLL1 CCDC106
CCDC144A CCL25 CD300A CDH3 CDHR1 CDKL1 CEP72 CEP76 CHEK1 CHMP4A CHRDL1 CHRNG CIZ1 CLCN7 CLPX CLTA CNDP2 CNTN1 COL1A1 COPS7A COQ8B CPD CTTN CXCL11 CYP2A7
DCAF11 DLGAP1 DLGAP4 DNMT3L DSG2 DTL EDA EP400 EPOR ERLIN1 FAIM FDFT1 FSCN1 GADD45B GCFC2 GHR GMNN GNAI2 GNB5 GPER1 GPR12 HSD17B11 JUN KLHDC2 MAIP1
MNAT1 MSX1 NAXD NKAPD1 NOSIP NOTCH1 NQO2 NR0B1 NR0B2 PDLIM1 PLCE1 PLS1 POLE2 PRKAG2 PTK2B RAD50 RETREG2 RIMS2 RNASEH2A RPS6 SDHAF3 SERPINB3 SLC27A3 SLC38A6 SMC1A
SNCA TANK TBC1D31 TIGAR TRAPPC3 TRMO VWA7 WIPI1 XK

Down-regulated or lower (48):
- ACAD8 (acyl-CoA dehydrogenase family member 8)
- ACTR5 (actin related protein 5)
- AMD1 (adenosylmethionine decarboxylase 1)
- ANGPT2 (angiopoietin 2)
- API5 (apoptosis inhibitor 5)
- APRT (adenine phosphoribosyltransferase)
- ARHGEF40 (Rho guanine nucleotide exchange factor 40)
- ART3 (ADP-ribosyltransferase 3 (inactive))
- ATP2B2 (ATPase plasma membrane Ca2+ transporting 2)
- ATP5MJ (ATP synthase membrane subunit j)
- AURKA (aurora kinase A)
- BIN3-IT1 (BIN3 intronic transcript 1)
- BTBD7 (BTB domain containing 7)
- CACNA1I (calcium voltage-gated channel subunit alpha1 I)
- CASK (calcium/calmodulin dependent serine protein kinase)
- CCND2 (cyclin D2)
- CDC16 (cell division cycle 16)
- CDK7 (cyclin dependent kinase 7)
- CDYL (chromodomain Y like)
- CHRNA5 (cholinergic receptor nicotinic alpha 5 subunit)
- CNNM3 (cyclin and CBS domain divalent metal cation transport mediator 3)
- COMT (catechol-O-methyltransferase)
- COPS8 (COP9 signalosome subunit 8)
- COX7A2 (cytochrome c oxidase subunit 7A2)
- CPNE6 (copine 6)
- CPOX (coproporphyrinogen oxidase)
- DDO (D-aspartate oxidase)
- DNAJB4 (DnaJ heat shock protein family (Hsp40) member B4)
- DNAJB9 (DnaJ heat shock protein family (Hsp40) member B9)
- DNPH1 (2'-deoxynucleoside 5'-phosphate N-hydrolase 1)
- EED (embryonic ectoderm development)
- EML3 (EMAP like 3)
- ETF1 (eukaryotic translation termination factor 1)
- FAM120A (family with sequence similarity 120 member A)
- FGFR2 (fibroblast growth factor receptor 2)
- FMO5 (flavin containing dimethylaniline monoxygenase 5)
- FXYD3 (FXYD domain containing ion transport regulator 3)
- GADD45B (growth arrest and DNA damage inducible beta)
- GART (phosphoribosylglycinamide formyltransferase, phosphoribosylglycinamide synthetase, phosphoribosylaminoimidazole synthetase)
- GPX7 (glutathione peroxidase 7)
- KNOP1 (lysine rich nucleolar protein 1)
- LPGAT1 (lysophosphatidylglycerol acyltransferase 1)
- MAPKAPK2 (MAPK activated protein kinase 2)
- MIF (macrophage migration inhibitory factor)
- NRP1 (neuropilin 1)
- PTPRC (protein tyrosine phosphatase receptor type C)
- SYNRG (synergin gamma)
- TIMM9 (translocase of inner mitochondrial membrane 9)
